Organism: Homo sapiens
Source: Enrichr library Sciplex Drug Perturbation Signatures 2025
Set type: genes differentially expressed after treatment with a drug or compound
Resource: https://jaspar.elixir.no/

Up-regulated or higher (499):
ELF3 BCAS1 GNPDA1 INVS ARHGEF9 RIMKLB MSH3 EYA4 ABCC2 MYL6 STAG2 IPO7 IL15 EPS8 AKAP1 PHACTR4 MAP3K21 PDSS2 YLPM1 GALNT14 TKT HACD3 TFRC ATAD2B ANKRD11
BDP1 TGFB1 IDE TMCC1 EPC1 PAFAH1B1 PTGES3 OPN3 CNOT1 KNL1 KDM3B TIMP2 CSGALNACT1 PYGB SH2D4A FAM20B PIAS2 S100A10 NAA25 ENAH CTPS1 BCL11B SLC6A6 TRAM1 RBMX
SPAG1 ATXN10 SMIM44 FTL EXO1 HUWE1 S100A4 MAPK10 ITFG1 PPM1B SETD2 ZRANB3 ARHGAP18 FNBP1L RNF217 LIMD1 TOP2A NUDT5 CDR2 FBXL17 MELK PGM1 HMMR SPRED2 MEGF9
DIAPH2 RAD54L2 MPRIP RNF19A TCERG1 SNRPB SLC39A1 AFAP1 PRKDC PRIM2 ANGPT1 C2CD3 AKR1B10 PDS5A STAT3 PTK2B ZBTB38 BBX TAOK3 TNPO3 CNOT6 UACA KPNA2 PAFAH1B3 KRT18
MARK3 DNM1 MGST1 ZNRF3 ASTN2 EXOC6B CNKSR3 CTCF BRCA2 MKI67 MISP AFG2A ABTB2 BMPR2 CSNK1G1 RBBP6 NCAPD3 FUBP1 CALM1 BASP1 PDE7B SLIT3 NUMA1 TCF7L1 COA1
ALDH3A1 KRT81 NFIB LOC112694756 NINL TNRC18 ACBD6 RPL26 RBPMS CEP135 BRCA1 RAD23B RBM15 GALNT10 TPD52 STXBP4 TTI1 EP400 TUBA1B GTF3C2 AP2B1 PDE4B CDC42SE2 ABCA7 SLC35D4
PITPNB PKM SLC7A5 APBB2 ABL1 INPP4B NCOR1 B4GALT4 PIAS1 ANXA2 POLR1B TRRAP EPHX1 FADS2 SERPINE1 DDHD1 NUAK2 PTP4A2 MTA3 AKR1C2 ELMOD3 ISG20L2 IRF3 AKAP10 UEVLD
ITGA6 TBC1D14 CXADR RNGTT SOCS4 MRTFA TAF15 NRCAM TRIM24 LTAP1 CLTA PPFIBP1 TUBB WDFY3 IFT140 EGLN1 UBTF IMMP2L RBPJ NPR2 PLD5 PKP4 ATP1B3 NHERF1 KIAA1217
CKAP5 GSTCD ID2 EPN2 HERC4 NFATC3 FANCI ZSWIM6 GAPDH ZNF280D GLB1 TBCA VPS72 DOCK5 EXOC4 TASOR2 EPB41L1 NFAT5 CORO2A TBC1D5 MIGA1 SERPINA2 KIF5B ARHGAP35 MBOAT1
FOXM1 AGO2 COX6A1 YEATS2 CALM2 PRKCE CHID1 CARS1 G3BP1 CLPTM1 RTTN PTPRA HSPA8 CACUL1 NSRP1 UBE2E1 ANP32A CLSPN RPL23 WAPL PBK SAMD1 MED13L ZNF3 S100A11
ARHGAP24 HACD2 PABPC1 XRCC5 SPTBN1 EIF2B3 TLE5 SRRM1 RBL1 CCT2 MUSK ABL2 TC2N XPO1 ACSL3 GAN TIAL1 RGS17 FLNB CREB1 VKORC1L1 PRDX4 PRDX1 CENPE PDE4D
GARRE1 TAMM41 CENPF EBF1 BICC1 SMC4 CLINT1 ARID2 HSP90AB1 RALA SMG7 TAC4 TGFBI FKBP1A FTH1 NF1 KIF18A ATAD2 GSK3B AMBRA1 RPRD2 PIEZO2 FBXO11 TM4SF1 PTMS
ALPK2 DCP1A NFE2L2 AKR1C3 CRK SMC6 METTL8 GLI2 SH3RF2 RPL32 LDLR CGGBP1 AXL CUEDC1 ASXL2 MON2 LRPAP1 TGFBR2 PSME3IP1 MCM10 THSD7A KIAA0319L CEMIP2 TRAPPC12 WDR1
PRR12 NUCKS1 RBM47 BICRAL ABCC1 LMAN1 TBC1D4 COMMD1 CHD3 BRMS1L SIRAL1 RAD54L DNAJC1 SFSWAP HOOK3 MPZ NR6A1 IGSF11 CSNK2A2 ABTB3 ABHD12 CHLSN MLLT10 UBL4A DIAPH1
YAF2 NIBAN2 MCM4 MPDU1 ZFC3H1 SRPK1 POGZ PBX3 HJURP PUM3 EIF3B MAGT1 TGOLN2 FLNA MEIS2 UBE2O MTCL1 CAV1 INO80D LARS2 MPG DHDDS HIF1A AUH BUB1B
PPIA UBN1 TGFBRAP1 FARP1 KIF14 CDC42BPA NEDD4L RASAL2 CDC16 TMEM135 ARHGAP11B STIM1 SEPTIN9 PHF14 PLEKHH2 ATXN2 GALNT1 SVIL TSPAN14 PAIP2 JUP TMCO1 G3BP2 SAMD5 GPHN
PRR11 TRIM13 PROC KDELR1 LAPTM4B PCSK6 IGF1R SH3D19 SSRP1 YWHAB PHB2 TADA2A SUPT5H KMT2B PSMD2 TRAPPC9 HSP90AA1 MINDY3 PARD3 AKR1C1 WARS1 ARPP19 SUN1 TSPAN3 RASSF3
WWC1 COG5 SKIC3 ZFP36L2 SLC25A13 CARHSP1 MRPL41 PMS1 USP32 PDE10A BSG LGR4 DENND1A CAMKMT ACTN4 RPS16 TALDO1 SKAP2 UPF2 ZRANB1 EXT1 EPN1 PPIP5K2 BRIP1 AK1
WWOX ZNHIT1 NME1 MEGF8 RBM25 HSF1 HIPK2 ESCO2 VRK2 KRT8 PTPN21 ANXA1 AIFM1 KPNB1 PPP2R1A ADAM9 CD44 SETD5 ZNHIT6 ITGAV BCOR KIF18B PLEKHA6 PPP1R9A GABRB3
MFHAS1 BANP NF2 PDIA6 AGTPBP1 TPR POLA2 EPB41L2 LPP PFN1 PNN POLR2A LIMCH1 NEK9 TMEM181 ITGB3BP MAML3 ZNF236 CENPP KLF13 FOXK1 COX8A CDC27 ASH2L

Down-regulated or lower (499):
FRMD3, OGA, SERGEF, LLGL2, REV3L, LMCD1, AVL9, GDNF, CAMK2D, TTC28, MBNL1, VIRMA, XRCC6, NSD1, GRID1, CYB5B, CNOT4, RSF1, N4BP2L2, SH3PXD2A, NPRL3, TBC1D2B, MSI2, ARL8B, UBAP2,
GOLGA4, PTPRJ, TNRC6B, FMNL2, CDK13, MYO1E, ITGA3, XPNPEP3, MUC5AC, SYT1, CNTNAP3, BAZ2B, TCF12, SQSTM1, BCR, PHACTR2, TPP2, RPL13A, TAF3, PLEC, ZC3H7A, SMOC1, ASAP1, RNF43, SUPT6H,
ARHGAP26, ZC3H14, AKAP9, FBH1, SEMA4B, IFT81, HBP1, TOM1L2, ANKS1B, PARD3B, SERINC5, TET2, KBTBD2, ZBTB4, RPL15, SLC12A2, PLEKHA5, TFPI, ZZZ3, TIMM50, MACF1, SCMH1, CBL, CDKAL1, RANBP17,
CAPNS1, FAM177A1, GABPB2, CCDC57, EML4, ERRFI1, ABCA3, HIP1, HSD17B14, ATF6, GALM, FOSL1, ARHGEF2, PLCB1, AOPEP, GRAMD1A, GOLM1, RBFOX3, FCGBP, PAN3, BRD2, PUS7, PCDH9, EXOC5, FOCAD,
GPC6, ARID4B, UBE2E2, ATP8B1, NAA35, LDHB, VPS53, BICDL1, SMYD3, FOXP1, GTF2IRD1, ANXA4, MYCBP2, TLK1, PDLIM5, LARGE1, USP8, SPTLC2, HNRNPC, RPS19, PSPH, CHGB, MAP4K4, SYCP2, TRIM4,
SCN9A, SRPK2, ANXA11, SFTPA2, CTTN, COMMD10, CASK, PPM1G, PAPPA, GNAQ, NUFIP2, RPS6, DOP1B, CYRIB, UBA2, RPS3, ADAMTS10, NOSTRIN, PLAUR, YWHAE, SMARCA1, GOLM2, PLPP1, C1RL, ASCC3,
DDX52, GALNT2, ALCAM, AGR2, MYO18A, AATF, PDXK, YWHAQ, RAB31, SLTM, CNTNAP3B, MAGI2, USP3, HECTD1, LAMB1, FHIT, ZNF251, SLC1A5, CACNA1D, RPL18, LGALS12, RPS5, TRNAU1AP, ALDH1A1, SLC45A4,
SLC25A1, LGSN, LPGAT1, ATP5F1B, PTPRK, SIN3A, CD109, MAPK6, ARHGEF12, SETBP1, SESTD1, THSD4, FBXO28, LAMA5, GRB10, ZSWIM7, DSPP, ATP5MC2, IARS1, FGD6, KIDINS220, SYBU, SLC38A1, NUMB, NFATC2IP,
HERC2, YME1L1, NCOA3, PLCH1, AHNAK2, TPT1, CTSD, SCAPER, AKT3, NOVA1, HNRNPR, AKAP13, WDR12, MTUS1, ARHGAP42, SKIL, B4GALT1, ATXN3, PITPNC1, SHLD1, SLA2, FAF2, TAOK1, MACROD2, PNPT1,
USP34, TAPBP, RORA, CD151, RAP1B, CASC3, AKAP12, PTPN9, SLC22A3, CAMK1D, TMEM164, PMEPA1, MORF4L2, ATE1, RASA2, DENND5A, RC3H1, ATXN1, PFKFB3, CALCOCO2, HGSNAT, VPS41, ADAR, SMG6, MAP3K20,
ROBO1, RPL28, PTGES2, CAP1, RPS11, ANKRD44, PRTG, YWHAG, RAPGEF2, GRAMD1B, ATXN7L1, WWP1, JMJD1C, PCED1B, SECISBP2, SINHCAF, TRAPPC8, NMT1, NQO1, YIPF5, GAREM1, RNF149, VPS13A, MLLT3, NR3C1,
IQGAP1, ADAM17, MLPH, TXNRD1, TMEM41B, PDE8A, ABCC3, PDE7A, PATJ, RPLP2, YIPF4, MUC5B, RPL27A, GBE1, NPLOC4, NSD2, CRTAP, FBXL20, ARHGAP12, CACNA2D1, KATNIP, ARL4C, PPHLN1, USP12, NPAS2,
POLR1A, ARFGEF1, SIL1, YTHDC2, PPCDC, TOR1AIP2, TUBGCP5, AUTS2, SLC35F3, ANKIB1, EP300, KMT5B, RAD51B, ZXDC, ACAP2, SOAT1, GCLM, SNAP25, KHSRP, C5, CDS2, HSD17B11, TNKS2, TMOD3, PUM2,
GPX2, ETV6, SLC23A1, DDX54, SIPA1L3, PARG, SAMD11, RHOT1, SH3RF1, ATP9A, ST8SIA4, CNTN1, CREB3L2, HEATR5B, PTK2, LRBA, PTGR1, DSCAML1, OPHN1, ATG5, RACK1, FPGS, SLC39A11, SELENOI, ARF4,
PLD3, SLC35B4, USP36, PREPL, ELF2, MAU2, ITGB4, CMTM8, SND1, SLC31A1, RNF213, DAPK1, ZMYM4, CARNMT1, CHD9, S100A6, WAC, GPATCH8, MRPS34, CATSPERB, TANC1, XBP1, RPL30, CRIM1, HGD,
CALR, CHPT1, DLGAP4, USP22, AKR1B1, MCU, TANC2, CCND1, GGNBP2, CUX1, ALG8, SHANK2, RHPN2, TNFRSF10B, EFNA5, TNS3, SPATS2, ZNF518A, ZNF33A, PTPN2, RICTOR, RPL6, CLTC, SMAD5, GMDS,
C1QBP, CDK19, YAP1, VMP1, GCNT2, RPS20, RABGAP1, MANBA, LUC7L, PDXDC1, CRACD, SF3B1, DNMT3A, CBX3, SOS2, EMP2, TBC1D8, DBI, ANKRD17, KIFC3, KYNU, GPCPD1, AKR1A1, ERC2, ENSA,
GLG1, ABCC4, PRKD1, TMEM156, TP53, CEP20, MFSD11, INTS10, GOLGB1, CRADD, TMTC2, FARP2, RAB2A, BCAS3, SLC25A2, RTN3, MAP2K5, DSTN, PRKN, KIF3B, BMPR1B, ADAM10, URI1, ZFAND3, PBRM1,
STRN3, ARHGEF28, HM13, DCAF10, ELMO1, TNRC6A, ARFGEF2, TUBD1, STK24, UMPS, DNAAF9, RAB10, RFX2, BCL2L1, TJP1, SPIDR, AVEN, DENND4A, R3HDM1, LRP10, COL4A5, ZNF331, KMT2A, SEC24B, PCSK5,
PRKCSH, ADCY8, UBR3, MAP7, LARP4, MYADM, RPS17, LMO7, BZW2, METTL15, ZNF638, FASTKD2, CLU, TPI1, MGST3, UBE2G1, TPM4, UTP6, ARHGAP5, FGA, ANKRD13C, RABEP1, GPBP1, THRB

Gene list: A549 CRIZOTINIB 10NM 24H
